# Coexpressed Gene Module M7 From Human Brain PMID20616000

Organism: Homo sapiens
Source: Enrichr library HDSigDB Human 2021
Set type: gene signatures collected for Huntington's disease research
Resource: https://www.hdinhd.org/

Genes (41):
- AK4 (adenylate kinase 4)
- AK4P3 (adenylate kinase 4 pseudogene 3)
- AKAP13 (A-kinase anchoring protein 13)
- SLC35E2A (solute carrier family 35 member E2A (pseudogene))
- ANKRD11 (ankyrin repeat domain 11)
- PPP1R9A (protein phosphatase 1 regulatory subunit 9A)
- ZNF609 (zinc finger protein 609)
- SLC35E2B (solute carrier family 35 member E2B)
- RBBP6 (RB binding protein 6, ubiquitin ligase)
- CHMP1B (charged multivesicular body protein 1B)
- ZC2HC1A (zinc finger C2HC-type containing 1A)
- RECQL (RecQ like helicase)
- AGO3 (argonaute RISC catalytic component 3)
- FAM161A (FAM161 centrosomal protein A)
- SLC16A7 (solute carrier family 16 member 7)
- ZBTB38 (zinc finger and BTB domain containing 38)
- DCLK2 (doublecortin like kinase 2)
- SLC25A36 (solute carrier family 25 member 36)
- SCAF11 (SR-related CTD associated factor 11)
- ABR (ABR activator of RhoGEF and GTPase)
- ESF1 (ESF1 nucleolar pre-rRNA processing protein)
- TNPO1 (transportin 1)
- DNAJB14 (DnaJ heat shock protein family (Hsp40) member B14)
- KLHL24 (kelch like family member 24)
- EIF5B (eukaryotic translation initiation factor 5B)
- GSK3B (glycogen synthase kinase 3 beta)
- NKTR (natural killer cell triggering receptor)
- KMT2A (lysine methyltransferase 2A)
- NUCKS1 (nuclear casein kinase and cyclin dependent kinase substrate 1)
- ELOA (elongin A)
- PRRC2C (proline rich coiled-coil 2C)
- RASA2 (RAS p21 protein activator 2)
- CSRNP3 (cysteine and serine rich nuclear protein 3)
- CYB5R1 (cytochrome b5 reductase 1)
- TMEM106B (transmembrane protein 106B)
- UBN1 (ubinuclein 1)
- PIK3R1 (phosphoinositide-3-kinase regulatory subunit 1)
- ZNF148 (zinc finger protein 148)
- ATG12 (autophagy related 12)
- DDX6 (DEAD-box helicase 6)
- GLG1 (golgi glycoprotein 1)

Study: PMID:20616000
